Organism: Homo sapiens
Source: Harmonizome dataset CM4AI KOLF21J CRISPRi Gene Perturbation Atlas
Set type: gene perturbation
Association: gene-gene perturbation associations by differential expression of gene A following perturbation of gene B
Measurement: gene expression by RNA-seq

Increased expression (238):
ZNF843, C1orf162, CFAP119, SLC17A8, SLC5A1, USP50, NOS2, NOTUM, GCKR, PNLIPRP1, S100G, GLOD5, JSRP1, KAZALD1, TENT5D, GOLGA6B, ZMYND10, LY6L, HLF, EPHB3, HES2, TMEM184A, FPR1, OXT, SPOCK2,
NME6, UNC13D, NDRG1, FOXR1, GJA4, TXNDC8, SLC26A9, FAM90A26, LURAP1L, MAP3K7CL, C1orf87, PARP3, GUCY2F, PAX3, RGPD2, HBZ, GALR2, ACOT12, TRPC5OS, LGALS4, CPLX1, OVCH1, HMX3, SPP2, INSM2,
ARHGAP36, ASPA, DIRAS2, C19orf67, MYOM2, SLC9C2, NRROS, THRSP, TRPV6, AIPL1, LOC124909439, CBY2, GMCL2, CFAP65, ALDOB, DDC, GBP6, AVPR1B, LOC124901872, HBG2, MEIOSIN, SPMIP3, NHERF4, LOC124906892, BKGD,
COXFA4L2, ACKR5, CIROZ, CIMIP1, TEX53, REELD1, DUSP13B, SPEM1, RHCG, RNF113B, DMBX1, IDO2, FAM43B, INSYN1, FOXD1, ACOT4, ATP13A4, PLCXD3, KCNT1, CCR3, TACR2, CEACAM8, CYLC2, XKR3, ATP4B,
OR7D2, PRDM7, FAM107A, LRRN4CL, OR10AG1, GPR6, SLITRK1, HAMP, EDN1, SUPT20HL1, SYN3, CEBPE, CALHM1, CYP4F22, ODF4, C22orf42, HCLS1, CLIC5, GAB3, CARNS1, TMIGD2, ELANE, PDCD1, PLA2G4E, OR6X1,
TIGIT, ZNF366, BTNL8, ARHGAP20, OR52K1, ISL2, ISL1, LRRC25, MSMP, SERPINB7, PLA2G2C, KCNA1, ZW10, GAS2L2, ZNF831, GOLGA8M, DMRTB1, SYNGR4, CDH17, HELZ, TRHR, P2RX3, CHRNA1, HLA-DQA1, ITGA10,
KCNV1, AMN, GDPD4, GDPD3, ITGAL, ASCL1, AQP1, BIN2, LAMP3, FAM161B, CHTF8, CEACAM20, CD3D, C10orf90, DBH, XCR1, ANXA8, ICAM2, RNASE9, DNAH8, OR51I2, ZNF648, ALDH8A1, CCDC28B, GPAT2,
GPBAR1, OIT3, LOXL4, MPP4, RAMP3, AMACR, LRRTM2, CNN2, IQCH, IPO11, HS6ST1, MAK, COL7A1, HHIPL1, PRDM6, PLA2G10, MSC, CATIP, ZNF354A, RAB5IF, RHOXF1, NPSR1, NEMP1, ADCY1, FAM222A,
SLC50A1, STX1B, CHLSN, GIPR, KLHL29, TNFRSF1B, ZNF10, TGIF2, COX10, PLEKHG6, MTPN, MGAT4C, ERAL1, SRSF12, H2AC8, ZBTB35, PTS, ME1, HEATR5A, ELK1, ARMC3, LRRC37B, LRRFIP2, SYN2, GBGT1,
TMF1, ICMT, ATE1, SF1, CCT4, DRAM2, TPST2, IKBIP, NDUFA13, IRX2, ASAH1, TRA2A, FGF14

Decreased expression (112):
CRIP2, RAB3A, DNAJC2, MESP2, CASS4, GPRC5C, PADI1, DDR1, TRPC6, XPNPEP2, CYP2A13, IL12A, UBE2L3, SPATA32, EGFL8, IL11RA, MEI1, RLN1, CCT6B, ARSI, NDUFA9, SERF1B, FBXL13, FAM86B2, LRG1,
LKAAEAR1, IRX3, NRG2, DICER1, TCF19, ANKRD63, TIGD6, ZNF547, LOC124902436, XIRP2, LTB, MOG, PARVG, DUSP3, EFCAB12, RASA4, SAMSN1, CEND1, CCDC78, LRRC27, BEST1, C2CD4D, KCNN4, KLF5, IL19,
MDGA1, MAP6, RASGRP3, PIGO, WHAMM, RAB20, PDE12, AEBP1, GABPA, SP3, TEKT3, SLC16A1, LEFTY1, SCD5, RAVER2, NT5E, HSPD1, SLC10A1, ANKRD54, CNFN, GXYLT2, C4orf36, DDX28, PAQR5, ORMDL3,
NAT10, SLC66A3, CHEK1, SSRP1, SARS2, PELI2, KRT18, SLC35E4, CALHM6, PRKAB1, NOVA1, TERF2IP, C1GALT1, LRRC45, DHRS4L2, TBCCD1, USP22, MRPL10, SMCO4, PROX1, CD7, POPDC3, CHCHD3, PHAX, C1orf216,
DDX11, PTGES, MAD2L2, SLC25A44, FAF1, LRP2, XKR4, HSPG2, SCG3, SAT2, LGR4, UTP23

Gene set: OGFOD2
2-oxoglutarate and iron-dependent oxygenase domain containing 2.  (NCBI Entrez Gene Database, 79676)
